Gene list: BRD-K70161581_-666_MCF7_6.0_h_10.0_um
Species: Homo sapiens
Database: Harmonizome dataset LINCS L1000 CMAP Signatures of Differentially Expressed Genes for Small Molecules
Set type: small molecule perturbation
Association: gene-small molecule associations by differential expression of gene following small molecule perturbation
Measurement: gene expression by L1000 assay

Increased expression (119):
- 1060P11.3
- ACKR3 (atypical chemokine receptor 3)
- ADM (adrenomedullin)
- AHNAK2 (AHNAK nucleoprotein 2)
- AK4 (adenylate kinase 4)
- ALDH5A1 (aldehyde dehydrogenase 5 family member A1)
- ALDOC (aldolase, fructose-bisphosphate C)
- ALOX5 (arachidonate 5-lipoxygenase)
- ATF3 (activating transcription factor 3)
- BHLHE40 (basic helix-loop-helix family member e40)
- BLCAP (BLCAP apoptosis inducing factor)
- BMP2 (bone morphogenetic protein 2)
- BMP7 (bone morphogenetic protein 7)
- BNIP3 (BCL2 interacting protein 3)
- BNIP3L (BCL2 interacting protein 3 like)
- CA9 (carbonic anhydrase 9)
- CCN2 (cellular communication network factor 2)
- CD69 (CD69 molecule)
- CDKN1A (cyclin dependent kinase inhibitor 1A)
- COL11A1 (collagen type XI alpha 1 chain)
- COXFA4L2 (cytochrome c oxidase hypoxia associated subunit FA4L2)
- CSRP2 (cysteine and glycine rich protein 2)
- CXCL8 (C-X-C motif chemokine ligand 8)
- CXCR4 (C-X-C motif chemokine receptor 4)
- DARS1 (aspartyl-tRNA synthetase 1)
- DDB2 (damage specific DNA binding protein 2)
- DDIT4 (DNA damage inducible transcript 4)
- DKK3 (dickkopf Wnt signaling pathway inhibitor 3)
- EDN3 (endothelin 3)
- EGLN3 (egl-9 family hypoxia inducible factor 3)
- ENO1 (enolase 1)
- ENO2 (enolase 2)
- F11R (F11 receptor)
- FAM162A (family with sequence similarity 162 member A)
- FAS (Fas cell surface death receptor)
- FXYD3 (FXYD domain containing ion transport regulator 3)
- GADD45A (growth arrest and DNA damage inducible alpha)
- GADD45B (growth arrest and DNA damage inducible beta)
- GBE1 (1,4-alpha-glucan branching enzyme 1)
- GPI (glucose-6-phosphate isomerase)
- GRAMD2B (GRAM domain containing 2B)
- HILPDA (hypoxia inducible lipid droplet associated)
- HK2 (hexokinase 2)
- HLA-B (major histocompatibility complex, class I, B)
- HLA-C (major histocompatibility complex, class I, C)
- HLX (H2.0 like homeobox)
- IER3 (immediate early response 3)
- IGFBP3 (insulin like growth factor binding protein 3)
- INSIG2 (insulin induced gene 2)
- ISG20 (interferon stimulated exonuclease gene 20)
- KDM3A (lysine demethylase 3A)
- KLF10 (KLF transcription factor 10)
- LGALS8 (galectin 8)
- LHX2 (LIM homeobox 2)
- LOX (lysyl oxidase)
- LOXL1 (lysyl oxidase like 1)
- LRP4 (LDL receptor related protein 4)
- MAFF (MAF bZIP transcription factor F)
- MAOA (monoamine oxidase A)
- MMP12 (matrix metallopeptidase 12)
- MT1M (metallothionein 1M)
- MT1X (metallothionein 1X)
- MT3 (metallothionein 3)
- MXI1 (MAX interactor 1, dimerization protein)
- NDRG1 (N-myc downstream regulated 1)
- NOL3 (nucleolar protein 3)
- NR4A3 (nuclear receptor subfamily 4 group A member 3)
- NREP (neuronal regeneration related protein)
- P4HA1 (prolyl 4-hydroxylase subunit alpha 1)
- P4HA2 (prolyl 4-hydroxylase subunit alpha 2)
- PAM (peptidylglycine alpha-amidating monooxygenase)
- PCLO (piccolo presynaptic cytomatrix protein)
- PDE4DIP (phosphodiesterase 4D interacting protein)
- PDK1 (pyruvate dehydrogenase kinase 1)
- PFKP (phosphofructokinase, platelet)
- PGK1 (phosphoglycerate kinase 1)
- PGM1 (phosphoglucomutase 1)
- PKM (pyruvate kinase M1/2)
- PLOD1 (procollagen-lysine,2-oxoglutarate 5-dioxygenase 1)
- PLOD2 (procollagen-lysine,2-oxoglutarate 5-dioxygenase 2)
- PNMA2 (PNMA family member 2)
- PPFIA4 (PPFI scaffold protein A4)
- PPP1R3C (protein phosphatase 1 regulatory subunit 3C)
- RADX (RPA1 related single stranded DNA binding protein, X-linked)
- RETREG1 (reticulophagy regulator 1)
- RGS1 (regulator of G protein signaling 1)
- RNASET2 (ribonuclease T2)
- RNF128 (ring finger protein 128)
- SCARB1 (scavenger receptor class B member 1)
- SCD (stearoyl-CoA desaturase)
- SGK1 (serum/glucocorticoid regulated kinase 1)
- SKAP2 (src kinase associated phosphoprotein 2)
- SLC16A1 (solute carrier family 16 member 1)
- SLC16A3 (solute carrier family 16 member 3)
- SLC1A1 (solute carrier family 1 member 1)
- SLC2A1 (solute carrier family 2 member 1)
- SLC2A3 (solute carrier family 2 member 3)
- SLC39A14 (solute carrier family 39 member 14)
- SLC39A8 (solute carrier family 39 member 8)
- SLC6A8 (solute carrier family 6 member 8)
- SLCO4A1 (solute carrier organic anion transporter family member 4A1)
- SPAG4 (sperm associated antigen 4)
- SPARC (secreted protein acidic and cysteine rich)
- SPOCK1 (SPARC (osteonectin), cwcv and kazal like domains proteoglycan 1)
- STC1 (stanniocalcin 1)
- SYBU (syntabulin)
- TF (transferrin)
- TFRC (transferrin receptor)
- TGFA (transforming growth factor alpha)
- TIPARP (TCDD inducible poly(ADP-ribose) polymerase)
- TMEM45A (transmembrane protein 45A)
- TMSB15A (thymosin beta 15A)
- TNIP1 (TNFAIP3 interacting protein 1)
- TPI1 (triosephosphate isomerase 1)
- TRIM22 (tripartite motif containing 22)
- VEGFA (vascular endothelial growth factor A)
- VLDLR (very low density lipoprotein receptor)
- ZMAT3 (zinc finger matrin-type 3)
- ZNF395 (zinc finger protein 395)

Decreased expression (46):
CCNA2 NEK2 JADE2 ASPM CAPN2 CDC25B PLAAT4 ZBTB18 CCL19 CX3CR1 UBE2S PBX1 UBE2C AURKA KIF14 GATA3 DDX10 TACC3 BUB1 PSRC1 TPX2 CDKN3 GATA2 ESR1 ANXA2
INPP4B IGFBP4 GTSE1 PLK1 NPY1R KIF2C ARL6IP1 HSPA1A RARRES1 CENPF DEPDC1 KIF18B KPNA2 MGP CENPA FOLR1 CDC20 TOP2A CIT CCNF DLGAP5
